BRD-K39188321_-666_A375_6.0_h_10.0_um
Homo sapiens, Harmonizome dataset LINCS L1000 CMAP Signatures of Differentially Expressed Genes for Small Molecules

Set type: small molecule perturbation
Association: gene-small molecule associations by differential expression of gene following small molecule perturbation
Measurement: gene expression by L1000 assay

Increased expression (15):
DUSP1 XIST NPEPL1 DDIT4 APOD RGCC TSC22D3 SCGB1D2 FBN2 PPL JADE2 DEPP1 RPL38 MAOA CAV2

Decreased expression (16):
1060P11.3, TSPAN8, CYP1B1, PCDH9, SOD2, INHBA, MARCKSL1, HSPH1, IER3, NET1, ACTN1, CDC42EP3, TGFBI, EPHA3, MARCKS, S100P
